Organism: Mus musculus
Source: Enrichr library SysMyo Muscle Gene Sets
Set type: genes differentially expressed in disease samples or models against controls
Resource: http://sys-myo.rhcloud.com/

Up-regulated or higher (6):
- Lgals3 (lectin, galactose binding, soluble 3)
- Rbp7 (retinol binding protein 7, cellular)
- Myocd (myocardin)
- Xaf1 (XIAP associated factor 1)
- Dhrs7c (dehydrogenase/reductase 7C)
- Kcne1 (potassium voltage-gated channel, Isk-related subfamily, member 1)

Gene list: MGS1291 Murine heart deletion Df 11 17 duplication Dp 11 17 on chrom 11 v WT GSE14802
Study: GSE14802
